# CPC006 A375 24H-BRD-K10705233-40.0

Organism: Homo sapiens
Source: Enrichr library LINCS L1000 Chem Pert
Set type: genes differentially expressed after treatment with a drug or compound
Resource: https://clue.io/

Up-regulated or higher (115):
- DCAF10 (DDB1 and CUL4 associated factor 10)
- CCL25 (C-C motif chemokine ligand 25)
- CEP72 (centrosomal protein 72)
- ATP5PF (ATP synthase peripheral stalk subunit F6)
- AMDHD2 (amidohydrolase domain containing 2)
- ADAM28 (ADAM metallopeptidase domain 28)
- EDA (ectodysplasin A)
- ADH5 (alcohol dehydrogenase 5 (class III), chi polypeptide)
- EP400 (E1A binding protein p400)
- PKP3 (plakophilin 3)
- NAXD (NAD(P)HX dehydratase)
- GMDS (GDP-mannose 4,6-dehydratase)
- ALDH3A2 (aldehyde dehydrogenase 3 family member A2)
- CHRDL1 (chordin like 1)
- KIFC3 (kinesin family member C3)
- GAPDH (glyceraldehyde-3-phosphate dehydrogenase)
- RPS5 (ribosomal protein S5)
- AK2 (adenylate kinase 2)
- JUN (Jun proto-oncogene, AP-1 transcription factor subunit)
- DDX18 (DEAD-box helicase 18)
- ARHGEF3 (Rho guanine nucleotide exchange factor 3)
- GAR1 (GAR1 ribonucleoprotein)
- GHR (growth hormone receptor)
- ASRGL1 (asparaginase and isoaspartyl peptidase 1)
- SLC27A3 (solute carrier family 27 member 3)
- B4GALT4 (beta-1,4-galactosyltransferase 4)
- CEBPD (CCAAT enhancer binding protein delta)
- CDK4 (cyclin dependent kinase 4)
- SEC63 (SEC63 protein translocation regulator)
- DUSP22 (dual specificity phosphatase 22)
- APOE (apolipoprotein E)
- CA12 (carbonic anhydrase 12)
- DIPK2B (divergent protein kinase domain 2B)
- MARS1 (methionyl-tRNA synthetase 1)
- CLCN7 (Cl-/H+ antiporter 7)
- CIZ1 (CDKN1A interacting zinc finger protein 1)
- ARID4B (AT-rich interaction domain 4B)
- DSG2 (desmoglein 2)
- CDKN2D (cyclin dependent kinase inhibitor 2D)
- DBH (dopamine beta-hydroxylase)
- STK10 (serine/threonine kinase 10)
- CYP2E1 (cytochrome P450 family 2 subfamily E member 1)
- ZNF512B (zinc finger protein 512B)
- GPR12 (G protein-coupled receptor 12)
- NR0B1 (nuclear receptor subfamily 0 group B member 1)
- ACBD3 (acyl-CoA binding domain containing 3)
- ABAT (4-aminobutyrate aminotransferase)
- TGFB2 (transforming growth factor beta 2)
- NOX4 (NADPH oxidase 4)
- ASCL1 (achaete-scute family bHLH transcription factor 1)
- CDS2 (CDP-diacylglycerol synthase 2)
- CCDC144A (coiled-coil domain containing 144A)
- EPOR (erythropoietin receptor)
- TANC2 (tetratricopeptide repeat, ankyrin repeat and coiled-coil containing 2)
- ANKMY1 (ankyrin repeat and MYND domain containing 1)
- ANXA2P2 (annexin A2 pseudogene 2)
- PTK2B (protein tyrosine kinase 2 beta)
- BATF (basic leucine zipper ATF-like transcription factor)
- GNB5 (G protein subunit beta 5)
- FBXO11 (F-box protein 11)
- INF2 (inverted formin 2)
- CBFA2T2 (CBFA2/RUNX1 partner transcriptional co-repressor 2)
- ANXA2P1 (annexin A2 pseudogene 1)
- ZNF148 (zinc finger protein 148)
- ALDH3A1 (aldehyde dehydrogenase 3 family member A1)
- PLS1 (plastin 1)
- DNMT3L (DNA methyltransferase 3 like)
- DCAF6 (DDB1 and CUL4 associated factor 6)
- DLGAP4 (DLG associated protein 4)
- BTF3P11 (basic transcription factor 3 pseudogene 11)
- CXCL11 (C-X-C motif chemokine ligand 11)
- NOTCH1 (notch receptor 1)
- FZD9 (frizzled class receptor 9)
- CBLL1 (Cbl proto-oncogene like 1)
- AKR1C2 (aldo-keto reductase family 1 member C2)
- IGHM (immunoglobulin heavy constant mu)
- HSD17B11 (hydroxysteroid 17-beta dehydrogenase 11)
- HECW1 (HECT, C2 and WW domain containing E3 ubiquitin protein ligase 1)
- AMZ2 (archaelysin family metallopeptidase 2)
- NR0B2 (nuclear receptor subfamily 0 group B member 2)
- PMM2 (phosphomannomutase 2)
- SYNGR3 (synaptogyrin 3)
- KCNK5 (potassium two pore domain channel subfamily K member 5)
- KIF22 (kinesin family member 22)
- C2CD5 (C2 calcium dependent domain containing 5)
- GUCY1B1 (guanylate cyclase 1 soluble subunit beta 1)
- NPM1 (nucleophosmin 1)
- FOXM1 (forkhead box M1)
- MAPRE3 (microtubule associated protein RP/EB family member 3)
- ERLIN1 (ER lipid raft associated 1)
- ARID3B (AT-rich interaction domain 3B)
- CLTA (clathrin light chain A)
- NTRK2 (neurotrophic receptor tyrosine kinase 2)
- DMPK (DM1 protein kinase)
- GMNN (geminin DNA replication inhibitor)
- IFNAR1 (interferon alpha and beta receptor subunit 1)
- ARHGAP28 (Rho GTPase activating protein 28)
- SCCPDH (saccharopine dehydrogenase (putative))
- CLPX (caseinolytic mitochondrial matrix peptidase chaperone subunit X)
- DSTNP2 (DSTN pseudogene 2)
- TMEM258 (transmembrane protein 258)
- ING1 (inhibitor of growth family member 1)
- CPD (carboxypeptidase D)
- WSB1 (WD repeat and SOCS box containing 1)
- ATF1 (activating transcription factor 1)
- HNRNPH3 (heterogeneous nuclear ribonucleoprotein H3)
- CDH3 (cadherin 3)
- IGF1R (insulin like growth factor 1 receptor)
- IL17RC (interleukin 17 receptor C)
- CACYBP (calcyclin binding protein)
- CDHR1 (cadherin related family member 1)
- CEP97 (centrosomal protein 97)
- CEP76 (centrosomal protein 76)
- AKT1 (AKT serine/threonine kinase 1)
- COL1A1 (collagen type I alpha 1 chain)

Down-regulated or lower (161):
AAK1, ACOT13, ACTB, ADAM5, ADCY1, ADGRE3, AGGF1, ALAD, ALOX12, ALOX12B, ALOX5, AMD1, AMH, ANKLE2, ANKRD27, ANKRD55, ANO10, ANXA3, AP4S1, APAF1, APOA1, APPBP2, ARFIP1, ARHGAP26, ARHGDIB,
ARHGEF40, ARL1, ARL2, ARMC8, ARMC9, ARSB, ASB1, ASNS, ASTN1, ATP5MJ, ATP6V1D, ATP8B4, AURKA, BABAM2, BCAR3, BCL6, BCLAF1, BTN3A1, C22orf31, C2CD2, C6orf62, C7, CAPNS1, CCL22, CCNK,
CD47, CD84, CD86, CDC14A, CDC42EP3, CDH18, CDKL5, CENPA, CES3, CETP, CHRNA4, CIAO3, CIC, CLDN9, CNIH1, CNOT4, COA1, COL10A1, COL11A1, COL16A1, COL4A6, COL5A1, COPZ1, CRK, CYB5R2,
CYP1A1, DAXX, DBN1, DCAKD, DEGS1, DLX4, DOT1L, DSCC1, DUSP3, DYNC1H1, EED, EGFL6, EGFR, EIF4G1, ELMO1, EPHA4, ERI2, FBXW4P1, FCAR, FERMT2, FGF18, FGFR2, FKBP1A, FN3KRP, FOLH1,
FRAT1, FRAT2, FUBP1, FXYD3, GABRA5, GABRG2, GFI1B, GGTLC2, GK, GMIP, GNB3, GPATCH3, GPLD1, GPM6A, GPR25, GPX7, GSTA1, GTF2A1, GUCA2B, GUCY1A2, H2AC6, H2AC8, H2AZ2, H2BC5, HAL,
HAMP, HIF1AN, HMG20B, HNRNPC, HROB, IKBKE, ITGB5, JMJD6, KIFBP, LAGE3, LINC00574, LRRC41, LSR, MAPKAPK5, MTA1, MYL9, NENF, NPY, OXCT1, PIGB, PPID, PRUNE1, PSME2, PTPN21, PTPRC,
PUF60, RPN1, SACK1E, STAT5B, TFDP1, TGFBR2, TIMM17B, TRAM2, WASF3, WDR83OS, ZC2HC1C
